Organism: Homo sapiens
Source: Harmonizome dataset Tahoe Therapeutics Tahoe 100M Perturbation Atlas
Set type: drug perturbation
Association: gene-drug perturbation associations by differential expression of gene following drug perturbation
Measurement: gene expression by RNA-seq

Increased expression (38):
- POTEF (POTE ankyrin domain family member F)
- KRT7 (keratin 7)
- GAPDH (glyceraldehyde-3-phosphate dehydrogenase)
- FTL (ferritin light chain)
- PDE10A (phosphodiesterase 10A)
- AGAP1 (ArfGAP with GTPase domain, ankyrin repeat and PH domain 1)
- RSL24D1 (ribosomal L24 domain containing 1)
- EFNA5 (ephrin A5)
- IMMP2L (inner mitochondrial membrane peptidase subunit 2)
- ANXA2 (annexin A2)
- GPC6 (glypican 6)
- PTPRM (protein tyrosine phosphatase receptor type M)
- NOP58 (NOP58 ribonucleoprotein)
- PSD3 (pleckstrin and Sec7 domain containing 3)
- SAMD4A (sterile alpha motif domain containing 4A)
- PLCB1 (phospholipase C beta 1)
- FMN1 (formin 1)
- ACTG1 (actin gamma 1)
- JMJD1C (jumonji domain containing 1C)
- PDE3A (phosphodiesterase 3A)
- HSP90B1 (heat shock protein 90 beta family member 1)
- NKD1 (NKD inhibitor of Wnt signaling pathway 1)
- PUM1 (pumilio RNA binding family member 1)
- HNRNPC (heterogeneous nuclear ribonucleoprotein C)
- GNAS (GNAS complex locus)
- PIAS1 (protein inhibitor of activated STAT 1)
- IER3 (immediate early response 3)
- MYOF (myoferlin)
- THSD4 (thrombospondin type 1 domain containing 4)
- HSP90AA1 (heat shock protein 90 alpha family class A member 1)
- VEZT (vezatin, adherens junctions transmembrane protein)
- PTMA (prothymosin alpha)
- FN1 (fibronectin 1)
- APP (amyloid beta precursor protein)
- ZFAND3 (zinc finger AN1-type containing 3)
- PITPNC1 (phosphatidylinositol transfer protein cytoplasmic 1)
- PABPC1 (poly(A) binding protein cytoplasmic 1)
- PDE4D (phosphodiesterase 4D)

Decreased expression (27):
ERO1A, EGFR, VIM, ZC3HAV1, PRRC2C, KMT2C, MYO1E, NFAT5, RPS6, ELL2, ASPH, CDH13, SERPINE1, PARD3, FNDC3B, HNRNPU, TMSB10, RORA, HSP90AB1, FNDC3A, SLC2A13, IGF2, ENO1, PTK2, MT2A,
ELOVL5, PDLIM5

Gene set: Epirubicin (hydrochloride)_NCI-H596
Epirubicin (hydrochloride) perturbation in NCI-H596 cell line (Tahoe Therapeutics)
